# NR1I3 KO MOUSE GSE40120 CREEDSID GENE 3066 UP

Organism: Mus musculus (genes given as human orthologs)
Source: ChEA3 benchmark signatures
Content: genes that go up after a single transcription factor is knocked out, knocked down or overexpressed (GEO study)

Genes (244):
NUDT7, BHMT, PAQR7, ROPN1L, BBOX1, PRXL2B, TOB1, TMED5, CEACAM1, COL18A1, CTSE, PPARA, EPHX2, ALDH3A2, EGR1, FADS2, FABP5, HAO1, RNF186, SARDH, EEIG1, SOCS2, F11, ANG, CASP8,
AMDHD1, VNN1, MGLL, RAB5C, FGF1, HYAL1, SLC17A2, UGT2A3, APOC2, XYLB, CFH, PLIN5, PHYH, GDE1, SLC38A3, ALDH1B1, ETFDH, ACAD10, SLC25A20, ACADVL, SLC38A4, AACS, RMND5A, HADHA, ASIC5,
UGT3A2, HSD11B1, NNT, GPAM, NAMPT, DBP, SDR42E1, GCDH, UOX, ADIPOR2, HSD17B4, PPARGC1B, ACADS, HSD3B2, SULT1B1, PGLYRP2, HADH, ASS1, ZSCAN26, HAL, COX6B2, MTIF2, CYP8B1, PAPSS1, CCS,
CPT2, LCAT, HACL1, APOB, PPP1R3C, ABCD2, HSDL2, CHAC1, TSC22D1, RCL1, ACADM, ECH1, BCKDHB, ELOVL5, RNF103, SEC14L4, PIPOX, GYS2, IAH1, AQP4, SIRT3, LPIN1, FASTKD1, DPYS, OPLAH,
IGFBP2, HMGCS1, DMAC2, DECR1, HSD17B11, ANGPTL3, PAICS, GCK, SUOX, ENPEP, SERPINF1, FASN, CARMIL1, OAT, LIPC, SUSD4, ACSM3, PDK1, HEXB, DSP, GNAT1, ASPDH, GSTT2, IGFALS, ACSS2,
CHDH, HGFAC, SLC22A7, GRPEL2, VNN3P, RAB30, GLUL, FKBP5, HSD17B6, TLCD2, SLC16A7, PHLDA1, NREP, NAB2, FOXQ1, CPT1A, GNS, HYI, TSTD1, PRODH2, LGALS4, ACAT1, GULOP, FBXO31, SCARB1,
IDI1, SREBF1, RETSAT, BNIP3, MMD, GDPD3, PCBP4, CAT, SLC22A5, ONECUT1, LRP1, AK4, ACAD11, L3HYPDH, ACOT4, CRYZ, NOTUM, HMGCS2, RGS16, DEDD2, G0S2, PLPP3, QPCT, SLC2A2, FBP1,
ITIH3, HAMP, ACAA2, PEX11A, MTARC1, ACSL1, PIGP, SLC25A22, RHBG, PLIN2, MID1IP1, ARSA, ABHD14B, ZFAND6, SLC16A2, CAP1, USP2, LDHA, CFHR2, KLF10, CLDN2, PM20D1, ACOT12, ABHD15, RIPOR2,
ABCB4, FAHD1, ASGR2, INHBE, RNF128, ECI2, ABCG5, REEP6, GAMT, CLEC2D, GPR146, ACOT1, SCAP, SLC27A2, HADHB, HLF, RNASE4, AFM, DPYD, CROT, KDM2B, FMO1, RDH16, KLKB1, PIGR,
RTN4, NGEF, PEX26, IGF1, RAB9A, MACROD1, FABP1, ACOX1, ABHD1, UGT3A1, ADI1, CD36, EHHADH, GSTO1, ENPP2, TXNIP, PANK1, ME1, CPOX
